# triflusal-2867

Organism: Homo sapiens
Source: Harmonizome dataset CMAP Signatures of Differentially Expressed Genes for Small Molecules
Set type: small molecule perturbation
Association: gene-small molecule associations by differential expression of gene following small molecule perturbation
Measurement: gene expression by microarray

Increased expression (98):
ADAM5 ADAMTS20 AKT3 AP2A2 APAF1 ARHGEF17 ARR3 BAZ2A BHLHE41 BMP6 C10orf95 CA5B CACNA1H CADM4 CAPN2 CASP10 CD5L CD83 CEACAM4 CEP41 CFAP410 CFAP45 COL1A2 CRMP1 CYP2E1
CYP4F2 DAAM2 DCLK2 DHRS12 DIRAS2 ECPAS EFNA5 ENO3 ETNK2 FCMR FEZ2 FGF21 FGFR2 FSCN1 FUT6 GPSM3 GRIN2B GRPR GSK3A GYPB HMGN5 HPGDS HTR2A IL11 IL1RAP
ING2 IRS4 ITGB3 KCNAB1 KIAA0040 KLHL22 LILRB2 LINC03124 LMNA MAGEA5P MED25 MSR1 NHERF2 NOD1 NPTX2 OAS2 ODAM OR7A5 OSBPL10 PDCD6 PGLYRP4 PPP1R14D PYHIN1 RARA RCAN3
RGS5 RPL18 RREB1 SCUBE3 SDC2 SHFL SLC43A3 SLC6A2 SLCO1C1 SSX3 STIM1 TBL2 TLN2 TMT1A TPM3 TREM2 UPF3A UTF1 WDTC1 XRCC4 ZEB1 ZNF552 ZZEF1

Decreased expression (98):
- ACTG2 (actin gamma 2, smooth muscle)
- ADCY6 (adenylate cyclase 6)
- ADM (adrenomedullin)
- AP1B1 (adaptor related protein complex 1 subunit beta 1)
- ARFRP1 (ARF related protein 1)
- B9D2 (B9 domain containing 2)
- BCAS1 (brain enriched myelin associated protein 1)
- C1orf159 (chromosome 1 open reading frame 159)
- CAPN5 (calpain 5)
- CBLL1 (Cbl proto-oncogene like 1)
- CHAC1 (ChaC glutathione specific gamma-glutamylcyclotransferase 1)
- CHPF (chondroitin polymerizing factor)
- CPTP (ceramide-1-phosphate transfer protein)
- CST3 (cystatin C)
- DFFB (DNA fragmentation factor subunit beta)
- DGAT1 (diacylglycerol O-acyltransferase 1)
- DHRS2 (dehydrogenase/reductase 2)
- DIP2A (DIP2 acetate--CoA ligase A)
- DLEU2 (deleted in lymphocytic leukemia 2)
- DNAL4 (dynein axonemal light chain 4)
- DRC8 (dynein regulatory complex subunit 8)
- EPHX1 (epoxide hydrolase 1)
- ERMAP (erythroblast membrane associated protein (Scianna blood group))
- ETAA1 (ETAA1 activator of ATR kinase)
- F8 (coagulation factor VIII)
- FAN1 (FANCD2 and FANCI associated nuclease 1)
- GEMIN8 (gem nuclear organelle associated protein 8)
- GID4 (GID complex subunit 4 homolog)
- GIT1 (GIT ArfGAP 1)
- GPATCH3 (G-patch domain containing 3)
- GUCY1B2 (guanylate cyclase 1 soluble subunit beta 2 (pseudogene))
- HIRA (histone cell cycle regulator)
- HOXC10 (homeobox C10)
- HPS5 (HPS5 biogenesis of lysosomal organelles complex 2 subunit 2)
- HTR1E (5-hydroxytryptamine receptor 1E)
- IFNAR1 (interferon alpha and beta receptor subunit 1)
- KANSL1L (KAT8 regulatory NSL complex subunit 1 like)
- KDM7A (lysine demethylase 7A)
- KLF2 (KLF transcription factor 2)
- LAMB3 (laminin subunit beta 3)
- LHX6 (LIM homeobox 6)
- LMBR1L (limb development membrane protein 1 like)
- LOC390998
- LRP5 (LDL receptor related protein 5)
- LSM14B (LSM family member 14B)
- LYL1 (LYL1 basic helix-loop-helix family member)
- LZTS3 (leucine zipper tumor suppressor family member 3)
- MAFG (MAF bZIP transcription factor G)
- MAST3 (microtubule associated serine/threonine kinase 3)
- MBNL3 (muscleblind like splicing regulator 3)
- MDM4 (MDM4 regulator of p53)
- MGC12488
- MPI (mannose phosphate isomerase)
- MPP2 (MAGUK p55 scaffold protein 2)
- MRPL2 (mitochondrial ribosomal protein L2)
- NDRG4 (NDRG family member 4)
- NEAT1 (nuclear paraspeckle assembly transcript 1)
- NFKBIB (NFKB inhibitor beta)
- NOL10 (nucleolar protein 10)
- NPIPB3 (nuclear pore complex interacting protein family member B3)
- OSGIN1 (oxidative stress induced growth inhibitor 1)
- PACSIN3 (protein kinase C and casein kinase substrate in neurons 3)
- PARP12 (poly(ADP-ribose) polymerase family member 12)
- PDZD8 (PDZ domain containing 8)
- PIGN (phosphatidylinositol glycan anchor biosynthesis class N)
- POLR1F (RNA polymerase I subunit F)
- POMT2 (protein O-mannosyltransferase 2)
- PRKAB2 (protein kinase AMP-activated non-catalytic subunit beta 2)
- PROS1 (protein S)
- PRR7 (proline rich 7, synaptic)
- PSMB10 (proteasome 20S subunit beta 10)
- PTPRU (protein tyrosine phosphatase receptor type U)
- RASL11B (RAS like family 11 member B)
- RNF2 (ring finger protein 2)
- RPGRIP1L (RPGRIP1 like)
- RPS6KA1 (ribosomal protein S6 kinase A1)
- SERPINF1 (serpin family F member 1)
- SLC68A1 (solute carrier family 68 member 1)
- SLC7A2 (solute carrier family 7 member 2)
- SMAD7 (SMAD family member 7)
- SULT2B1 (sulfotransferase family 2B member 1)
- TAF13 (TATA-box binding protein associated factor 13)
- TENT5C (terminal nucleotidyltransferase 5C)
- TK1 (thymidine kinase 1)
- TNNT1 (troponin T1, slow skeletal type)
- TNS2 (tensin 2)
- TRABD (TraB domain containing)
- TRAIP (TRAF interacting protein)
- TRIM36 (tripartite motif containing 36)
- TTC33 (tetratricopeptide repeat domain 33)
- VAV1 (vav guanine nucleotide exchange factor 1)
- VCPIP1 (valosin containing protein interacting protein 1)
- ZBTB39 (zinc finger and BTB domain containing 39)
- ZNF254 (zinc finger protein 254)
- ZNF280D (zinc finger protein 280D)
- ZNF639 (zinc finger protein 639)
- ZNF747 (zinc finger protein 747)
- ZSCAN2 (zinc finger and SCAN domain containing 2)
